# OVOL1

Organism: Homo sapiens
Source: Harmonizome dataset CM4AI KOLF21J CRISPRi Gene Perturbation Atlas
Set type: gene perturbation
Association: gene-gene perturbation associations by differential expression of gene A following perturbation of gene B
Measurement: gene expression by RNA-seq

ovo-like zinc finger 1. This gene encodes a putative zinc finger containing transcription factor that is highly similar to homologous protein in Drosophila and mouse. Based on known functions in these species, this protein is likely involved in hair formation and spermatogenesis in human as well. [provided by RefSeq, Aug 2011] (NCBI Entrez Gene Database, 5017)

Increased expression (206):
TMPRSS11F, HORMAD1, AZGP1, OSR2, PERM1, OR2J3, KCNJ9, PTH2, LRG1, TMEM151A, WNT3A, OR2A42, SOX1, TNFRSF13B, ZNF503, MS4A4E, MS4A4A, CD1C, SPINK4, CD160, RSPO1, MFAP5, TAL2, PRDM16, GSTT2,
NMUR1, OR6J1, CLCF1, FOLH1, CCDC87, SMCO4, LBX2, TMEM89, GJA10, PECAM1, OR2W3, PTGFR, TNFRSF9, TDRD9, TMEM71, MINPP1, FAM229A, SMCO1, PEAK3, TCERG1L, C20orf202, GPR37L1, HTR3E, ABCA9, LEKR1,
OSTN, ASIC3, PLN, UNC5CL, BNC1, CFAP299, DUSP29, VSIR, NFIX, GIPC3, PTH1R, SCEL, MGAT4D, SAMD11, IL1R1, SAA4, RAB44, GAGE2A, LIPF, OR2A5, SYT15B, FAM153A, HNF4A, CFHR3, TNFRSF14,
OR8D4, IL6, CCR4, PRR4, OR2L2, KLRF1, SLC9A2, MYH11, BHLHA9, TLR1, TPBGL, C11orf91, BPIFB4, INHA, OR3A1, NIPAL4, TOPAZ1, ARG1, LAMB3, C9orf57, RGR, CDH10, ADGRF5, GJC2, POTEI,
GPRC6A, DYTN, GP1BB, BTNL2, SLC25A34, C11orf97, SERPINB2, PCDHAC2, CH25H, MOBP, GLOD5, BPI, CCDC152, LMOD2, EBF2, ENDOU, BAIAP2, CHRM4, MAB21L1, RGS13, GPR17, HLA-DQA1, P2RX7, CTSS, ASCL2,
ASCL1, DBH, NR5A1, GPT, AGAP2, CRYBA1, PTCRA, DCT, TAS2R46, CLEC18C, ART1, POU2AF1, ITPKA, LRRC74A, DUOXA1, SLC6A20, ITGAM, GOLGA8R, CHIA, COX7B2, ARHGAP23, SCARF1, UBE2C, DPP8, PIBF1,
MKS1, BRPF3, CYP26A1, C1orf159, PVALB, MAP3K1, KCNIP3, OR2B6, SLC52A1, KDM4C, ADAMTS19, TPO, WDR27, ARSG, TTC31, ANKRD53, MMP3, CAPN9, KCNC3, FIG4, ARHGAP24, GLRX5, QRICH1, EIF4G1, U2SURP,
STC2, DDX59, POMT2, RAB11B, MRPL57, ERC1, PET117, NUDT6, SLC39A7, HNRNPR, NAP1L2, ZFP64, ARL8A, FAHD2B, SOD1, S100A6, FTH1, DPF2, WRAP73, STMN1, GREB1L, CHCT1, HAS1, TGM1, PCSK5,
ALOX15, EDN1, AKAP1, ZNF436, HID1, C4orf50

Decreased expression (103):
- IL2RB (interleukin 2 receptor subunit beta)
- KCNJ10 (potassium inwardly rectifying channel subfamily J member 10)
- CYP4Z1 (cytochrome P450 family 4 subfamily Z member 1)
- ABCA10 (ATP binding cassette subfamily A member 10)
- ADAMTS15 (ADAM metallopeptidase with thrombospondin type 1 motif 15)
- PRNP (prion protein (Kanno blood group))
- ANKRD62 (ankyrin repeat domain 62)
- NXPH4 (neurexophilin 4)
- SLC6A3 (solute carrier family 6 member 3)
- SLC4A9 (solute carrier family 4 member 9)
- ALDH1A2 (aldehyde dehydrogenase 1 family member A2)
- LRRC55 (leucine rich repeat containing 55)
- TSHZ1 (teashirt zinc finger homeobox 1)
- IKZF3 (IKAROS family zinc finger 3)
- EMCN (endomucin)
- FBXO8 (F-box protein 8)
- NFAM1 (NFAT activating protein with ITAM motif 1)
- BMP8B (bone morphogenetic protein 8b)
- CSTL1 (cystatin like 1)
- CLN8 (CLN8 transmembrane ER and ERGIC protein)
- CDH12 (cadherin 12)
- PRB3 (proline rich protein BstNI subfamily 3)
- TF (transferrin)
- SCNN1B (sodium channel epithelial 1 subunit beta)
- GPR87 (G protein-coupled receptor 87)
- FERMT3 (FERM domain containing kindlin 3)
- DAPL1 (death associated protein like 1)
- CNTN5 (contactin 5)
- STX1B (syntaxin 1B)
- SERPINB8 (serpin family B member 8)
- ARHGAP40 (Rho GTPase activating protein 40)
- FKBP1C (FKBP prolyl isomerase family member 1C)
- PCDHGA9 (protocadherin gamma subfamily A, 9)
- MAP6 (microtubule associated protein 6)
- PABPC1L2A (poly(A) binding protein cytoplasmic 1 like 2A)
- TCF24 (transcription factor 24)
- PCDHB13 (protocadherin beta 13)
- CCDC196 (coiled-coil domain containing 196)
- THAP1 (THAP domain containing 1)
- C3orf80 (chromosome 3 open reading frame 80)
- OR2A14 (olfactory receptor family 2 subfamily A member 14)
- CAGE1 (cancer antigen 1)
- TBCC (tubulin folding cofactor C)
- PLAGL1 (PLAG1 like zinc finger 1)
- CNTNAP1 (contactin associated protein 1)
- ANKRD23 (ankyrin repeat domain 23)
- QPCTL (glutaminyl-peptide cyclotransferase like)
- ELOF1 (elongation factor 1)
- PXDN (peroxidasin)
- GSDMD (gasdermin D)
- RPL26L1 (ribosomal protein L26 like 1)
- DNAJC25 (DnaJ heat shock protein family (Hsp40) member C25)
- INPP1 (inositol polyphosphate-1-phosphatase)
- FCGR2A (Fc gamma receptor IIa)
- TNFRSF1B (TNF receptor superfamily member 1B)
- ATP2B1 (ATPase plasma membrane Ca2+ transporting 1)
- ZSWIM9 (zinc finger SWIM-type containing 9)
- NDUFV2 (NADH:ubiquinone oxidoreductase core subunit V2)
- MTMR9 (myotubularin related protein 9)
- DNAJB1 (DnaJ heat shock protein family (Hsp40) member B1)
- ARHGEF4 (Rho guanine nucleotide exchange factor 4)
- EPG5 (ectopic P-granules 5 autophagy tethering factor)
- SLC1A3 (solute carrier family 1 member 3)
- CRYL1 (crystallin lambda 1)
- MKX (mohawk homeobox)
- PHLDB3 (pleckstrin homology like domain family B member 3)
- RAB35 (RAB35, member RAS oncogene family)
- ELF3 (E74 like ETS transcription factor 3)
- AANAT (aralkylamine N-acetyltransferase)
- BAIAP3 (BAI1 associated protein 3)
- TTYH1 (tweety family member 1)
- LRP11 (LDL receptor related protein 11)
- ENKUR (enkurin, TRPC channel interacting protein)
- ABI3BP (ABI family member 3 binding protein)
- MTMR12 (myotubularin related protein 12)
- RCOR3 (REST corepressor 3)
- ZGRF1 (zinc finger GRF-type containing 1)
- IKBKG (inhibitor of nuclear factor kappa B kinase regulatory subunit gamma)
- PGAP2 (post-GPI attachment to proteins 2)
- SFRP1 (secreted frizzled related protein 1)
- LMOD1 (leiomodin 1)
- FMO1 (flavin containing dimethylaniline monoxygenase 1)
- ADAM33 (ADAM metallopeptidase domain 33)
- NTMT2 (N-terminal Xaa-Pro-Lys N-methyltransferase 2)
- CORIN (corin, serine peptidase)
- SET (SET nuclear proto-oncogene)
- PPP1R42 (protein phosphatase 1 regulatory subunit 42)
- PFDN6 (prefoldin subunit 6)
- ARHGDIA (Rho GDP dissociation inhibitor alpha)
- CHRNA9 (cholinergic receptor nicotinic alpha 9 subunit)
- DAGLB (diacylglycerol lipase beta)
- ZNF316 (zinc finger protein 316)
- SLC29A4 (solute carrier family 29 member 4)
- FECH (ferrochelatase)
- ERI2 (ERI1 exoribonuclease family member 2)
- TPM3 (tropomyosin 3)
- PARPBP (PARP1 binding protein)
- SPATA45 (spermatogenesis associated 45)
- PXMP4 (peroxisomal membrane protein 4)
- BCL7C (BAF chromatin remodeling complex subunit BCL7C)
- RPL35 (ribosomal protein L35)
- RMDN2 (regulator of microtubule dynamics 2)
- CRELD2 (CRELD disulfide isomerase 2)
